Gene list: CDK2 knockdown 96h HT29
Species: Homo sapiens
Database: Enrichr library L1000 Kinase and GPCR Perturbations
Set type: genes differentially expressed after knockdown, knockout, mutation or overexpression of the named gene
Resource: https://clue.io/

Up-regulated or higher (300):
PISD, ABL1, CHML, CCDC40, RPL28, RPL41, ENTPD6, KIAA0753, TMEM258, RIPOR2, ENTREP2, MGST2, TSC22D3, RBFA, PTPRN2, EGR2, GJA9, ZMYND10, LIAS, ZBTB7B, FOXD2, EPB41L4A, THOC5, LMO4, COL19A1,
CDC42EP2, C22orf31, LOC730227, KDM4D, EIF2B4, SCD, URB1, TMLHE, GPRASP3, DISC1, HLA-F-AS1, TF, BTN3A1, CAPZA1, PDE1C, HOOK1, SNAPC3, TTI2, BOP1, INTS3, KLK2, ATP4B, SF3B3, BAP1, COL4A3,
SHH, MAP9, ANKZF1, TAS2R14, PCID2, POLI, SLC39A9, TAFAZZIN, DRC3, GSK3A, MRPS7, RPS27, CHMP5, DCAF7, OGG1, FOXI1, GPATCH8, VGLL4, RPAP1, CEACAM3, P2RY4, MCTP2, CNOT9, PPP2R1A, TMEM144,
FCAR, CHST5, SPP1, C2CD3, ZBBX, CCDC33, ELL2, WRNIP1, ACAA1, ZNRF4, COL4A1, TPD52L2, SMG7-AS1, GRM8, DUX4L8, FLJ11710, WWC3, SCAND2P, ZNF764, RPL35A, DGKI, MKLN1, TRIM46, CRYGC, PMFBP1,
PDE7B, MEFV, POLR2A, DTNB, CAPN10, ASIC2, RPS23, PRKAG2, RAD51, RPGR, STXBP6, TPT1, CBL, FSHB, LMO7, ITPKC, NPC1, PRDM5, ULBP1, FASLG, MAPK4, BICD1, KLK15, ASCL3, UBR7,
TWNK, MAP2K5, MNAT1, OR7A5, MYT1L, DCTPP1, TTC1, FOXA2, UBQLN2, KCNH4, DENND1C, GADD45G, RDH8, LSM4, ABHD6, OR52A1, HLCS, NCR2, EPHA3, GABRR1, HPR, PIGF, OTOF, CFAP43, SEC14L5,
TRBC2, KIR2DS5, B3GAT3, DOCK6, CD68, ESR2, CDON, HCRTR1, NUS1P3, FGF16, FTSJ3, SSH3, GRK2, KDM6B, NDST3, NYX, TBC1D2B, TSNAXIP1, METTL25B, YY2, PDE3A, HIVEP2, MTUS2, LHFPL2, CCP110,
FGF22, CPT2, MNMIP1, RSRC2, SERPINC1, ZNF835, FLJ20712, LAMB3, IRGC, TLR4, TACR3, DHCR7, DNAJA4, KRT83, SCUBE3, AIRE, RRP12, SIGLEC5, PIK3R4, MASP2, RAB11FIP2, EIF5A2, MAP2K3, CRYBG2, POM121L2,
FUT7, KRT4, ENOPH1, TEX11, IL3, FPR2, CR1, ABCB8, IFNB1, VWA1, USP9Y, RPL35, GAS8-AS1, CDK12, DHDDS, MTERF3, TAPT1, SLC2A4, SOX11, CBLC, NUP133, GRIA3, KIAA0319L, GJB3, PKNOX1,
SND1, PRRG3, POLR2L, TTTY15, CD22, TLR8, RAB28, SERPINA3, TM9SF2, DYM, PSORS1C1, GPR85, SLC25A37, HSPA6, SLN, HOXB8, RAB23, OPN1SW, SGCB, MAPKAPK5-AS1, KIF1A, CFAP45, ORC3, VAV3, SH3GLB1,
PNO1, EFHC2, IFT27, MTMR10, ABCB4, TRPC3, PKIG, ATP2B3, NMT1, MAP3K13, SHFL, PAPOLA, SNX1, OTUD4, CNTN5, ADPRH, LUZP1, CXCR5, OPRM1, WNT8B, KCNB2, KCNMA1, TMEM94, ARHGAP28, FBXO22,
PROP1, APOL5, RPLP2, RPS18, UBIAD1, RPL7, ADRA1A, TIGD6, HMGN2, BTN2A2, TMCO6, ADH1A, ADAMTS2, MPL, ZNF638, RPS3A, PAX4, ISG20L2, LSAMP, FBN1, HDLBP, TJP1, FEZF2, MAGEA8, GRM2

Down-regulated or lower (300):
CIRSR, FSCN3, TTC21B, C3orf36, SPAG7, POU3F4, SLC25A17, GNAT1, PPIP5K1, APPBP2, BTN2A3P, TROAP, ILK, BCL2L1, GATA3, SLC9A7, LRRC8D, GJC1, LIMK2, TNK2, PON1, GNPDA1, SUPT20H, PLA2G10, ZNF576,
RPP30, NCR1, PKD1, ROS1, GIPR, OR10C1, TGFBRAP1, TRHDE, GAN, SYDE1, HCG9, LOC440792, SMARCE1, ZNF696, PCDHA5, MATN3, KDM1A, PCDH1, HSD17B7, NAT2, SS18L1, FOXL1, PCDHB1, ADRB3, TULP1,
OR5I1, CCT8L2, SLC26A10P, CCDC82, PECAM1, TOX, ERCC3, RNF31, KIR3DX1, SFRP4, KCND3, GABRR2, PPP2R5A, COMMD9, CBARP, TAF5, CLCNKB, CCNB1, CSRP1, CGGBP1, TCL6, DLD, PFDN1, RAB40C, CD36,
PIP4K2C, CYP2A7P1, EPN1, KRT76, ATP5F1D, GSN-AS1, CYCS, FAAH, ZNF839, BRAP, DIP2C, EXOC7, RB1CC1, PPIP5K2, RUNX1, OR1F2P, HACD3, NSDHL, SF3A3, TPSB2, LOC100294145, ZP2, DDX43, NOP56, ILRUN,
PDE4A, NMUR1, ATP8B3, CD44, NUP160, PREB, PCBP3, CTNS, SPTBN2, GSPT1, HIF1A, SPATA31C2, CCDC86, ALDOA, CLIC4, LINC02249, ZIC4, HMG20B, PPP1R2, SHARPIN, FPGS, ZNF154, IFNA6, PAFAH1B1, GNMT,
YTHDF1, MLX, RNMT, GYG2, ENTPD2, ITGB8, PBLD, JAK3, AVPR2, TMEM160, TIMCC, HARS1, ZNF79, MAPK8, TP63, KCNMB4, TNIP1, PCNA, ERF, CYP19A1, SEC63, KLF17P1, DOCK10, FXN, SDK2,
MICU2, NEUROG1, RNF146, SLC19A4P, HUNK, SPHK1, ELAC1, SCN3A, HAT1, PPM1B, LMO1, PIKFYVE, ZNF267, HLA-DRB4, HNRNPA1, GRM1, LOC646934, XPO6, AIPL1, IFNA2, CHD1, SLC2A4RG, DCTN1, KCNIP2, SLC34A1,
BRIP1, PTH1R, SNRPN, NEU3, SAMD14, CPSF1, N4BP2L1, KANK3, KPLCE, HMGCS1, ID2B, EEIG1, DSTYK, CRYGB, PSMA2, KLHDC10, ATG3, DKFZP586I1420, CNGB1, FZR1, THAP3, MAPK13, SEMA4C, SLC12A4, EMC6,
ARHGAP1, SENP3, BSCL2, ATXN7L1, SHANK1, RUNX3, STK10, GNS, ASXL1, CNTLN, CTSE, FXR2, ZC2HC1A, EXOSC2, DNAJC4, HMGXB4, CYP2U1, TREH, ARFIP2, PPEF1, VPS41, ZMYM4, DHTKD1, LBR, MARCHF3,
SLC6A5, MICU1, ATF5, BMP4, LOC100288594, CYP51A1, HOXB6, PEX16, SLC16A6, ACBD4, CLDN5, TPGS2, ZNF771, MKRN3, SNAPC4, POLR2I, ZNF654, FILIP1L, RFNG, TPSAB1, RBP3, DDX25, GABARAPL3, SS18, TFB2M,
API5, INCENP, UVRAG, MTMR12, PPT2, CDK13, FOLH1, TMEM8B, SLC25A30, SOX12, SMARCD1, TRAFD1, INO80B, GLP1R, TAOK2, WDR70, DENND2D, BIRC5, BRDT, GPR161, OSBPL3, SULT4A1, CCDC25, NPDC1, SGSM2,
CACNG5, FXYD7, LOC79999, CLPTM1, SAP30BP, TRMU, KCNN1, SYN1, PCBP2, RPS29, CDK2, DNPEP, RNF220, CCT6B, AGBL5, MUC1, CNTFR, SCTR, OR2H1, KCNAB3, LARP7, HGFAC, NUP88, UBC, EIF5
